# Cardiomyopathy C0878544 human GSE1869 sample 79

Organism: Homo sapiens
Source: Enrichr library Disease Perturbations from GEO
Set type: genes differentially expressed in disease samples or models against controls
Resource: http://www.ncbi.nlm.nih.gov/geo/

Up-regulated or higher (330):
ABCA8, ABCG2, ACAD8, ACADM, ACE2, ACSL3, ADA2, ADD3, ADH5, ADIPOQ, ANKMY2, ANKRD1, ANKRD46, ANOS1, ANP32E, AP3M2, AQP9, ARGLU1, ARHGAP10, ARID5B, ARMCX3, ARMH3, ASPN, ATG14, ATP2C1,
ATP5IF1, AUTS2, BDH2, BEX4, BTN3A2, CCDC28A, CDC37L1, CDC73, CDKN1B, CELF2, CEP192, CFH, CHKB-CPT1B, CHMP5, CHORDC1, CILP, CKS2, CLASP1, CLK4, CLU, CNIH1, COG5, COL15A1, COL21A1, COMMD8,
COPS4, CPE, CRBN, CRY1, CRYBG3, CRYM, CRYZ, CTSH, CYP2J2, DCUN1D2, DDAH1, DDX17, DENR, DGLUCY, DIRAS3, DIXDC1, DLK1, DMD, DMTF1, DNAJB6, DPM1, DSC1, DUSP6, DYNC1LI1, DYNLT1,
ECM2, EDNRA, EGR1, EGR3, EIF1AY, EIF4A2, EIF4EBP3, EMC2, ENAH, ENPP2, ERBIN, F3, FABP3, FBXO3, FBXO40, FGF1, FHOD3, FILIP1L, FMO2, FMR1, FNBP4, FNDC3B, FOXO3, FXR1, FYCO1,
GADD45A, GATA6, GATM, GBE1, GCLC, GHR, GJA1, GNG10, GOLGA8H, GPRASP1, GTF2B, GTF2H5, GYS1, HAND2-AS1, HBA1, HBB, HBEGF, HBG2, HLA-DPA1, HLA-DQA1, HLTF, HMGB2, HMGN2, HSPA2, HSPA4,
HSPH1, HTRA1, IDI2-AS1, IER2, IER5, IFI44L, IGFBP3, IGHG1, IGLV1-44, ISCU, ISLR, ITIH5, JAK2, KDM5D, KHDC4, KIF5B, KMT5B, LACTB2, LAMB1, LIPA, LMAN2L, LPL, LPXN, LRRC17, LRRC49,
LTBP1, LTBP2, LTBP3, LUC7L3, LUM, LYZ, MAP3K7CL, MAP4, MATN2, MCM6, MED17, MEST, MFN2, MLYCD, MME, MOSPD1, MPDZ, MPHOSPH8, MRPL19, MRPL35, MSH2, MX2, MXRA5, MYH7B, MYL12A,
MYL12B, MYL7, MYOM1, MYOM2, NAP1L3, NDN, NES, NIBAN1, NMRK1, NOP53, NOTCH2NLA, NPPA, NPPB, NRAP, NREP, ODC1, OGA, OGN, OPA1, P3H2, P4HA1, PAIP2B, PARM1, PCCB, PCMTD2,
PCOLCE2, PDGFD, PDK4, PENK, PERP, PFDN5, PHIP, PHLDA1, PIK3R1, PKP2, PLA2G4C, PLAGL1, PLEKHA5, PLIN1, PNISR, POLR2G, PPP1R15A, PREPL, PRKAR2B, PROM1, PROS1, PSD3, PSMD10, PTCD3, PTN,
PVRIG, PYGB, RAB11FIP1, RABGAP1L, RABGGTB, RAD21, RASL11B, REEP1, RETREG1, REV1, RGL1, RIN2, RNF103, RNF115, RNF38, RPA2, RPL13AP6, RPL21, RPL24, RPL27, RPL35, RPL39, RPL9, RPS15A, RPS20,
RPS21, RPS29, RPS3, RPS3A, RPS4Y1, RPS6, RPS7, RRAS2, RSL24D1, RSRP1, RTN3, RYR2, SCHIP1, SELENOP, SESN1, SFRP1, SGCG, SH3BGR, SLC25A11, SLC25A36, SMG1P5, SOCS2, SORBS2, SORL1, SOX9,
SP3, SPATA20, SPRY2, SREK1, ST13, STAM, STAT4, STK38L, SVIL, SYNPO2L, TCEA2, TCF4, TERF2IP, TGFBR3, THBS4, THYN1, TJP1, TM7SF2, TMEM140, TMEM14B, TNNI3K, TNNT1, TOB1, TOMM20, TOP2B,
TPCN1, TRAK2, TRDN, TRIB1, TRIM22, TRMT5, TSPAN12, TSPYL1, TTC3, TUBA1A, TXNIP, TXNL4B, TYRP1, TYW1, UBA3, UBQLN2, UPF3B, USP11, USP15, USP46, USP9Y, VLDLR, XPO1, XPO4, YTHDC1,
ZBTB16, ZBTB20, ZNF587, ZSCAN18, ZZZ3

Down-regulated or lower (270):
ACADVL, ACKR1, ADAMTS1, ADRB1, AGT, AK1, AKR1C2, AMD1, AMH, ANKRD2, ANXA2, APEX1, APOBEC2, APOD, ASS1, ATF3, ATF4, ATP1A1, ATP1B1, ATP1B3, AVEN, B3GALT2, B3GALT4, B4GALT5, BCL3,
BCL6, BIRC3, C1QB, C1QTNF1, C1R, CALCOCO2, CBARP, CBR1, CCDC69, CCDC92, CCL11, CCL2, CCR10, CD14, CD151, CD163, CD248, CD55, CD59, CD99, CDKN2B, CEBPD, CERK, CES1P1, CES2,
CFD, CHPT1, CIB1, CITED2, CKB, CLIC1, CNN1, CNN3, COQ2, COQ8A, CPTP, CSDC2, CST3, CTSC, CXCL12, DBNDD2, DDX39A, DEXI, DHRS7B, DUSP13B, DVL1, EBI3, EHD4, EIF4EBP1, ELP5,
EMILIN1, EMP3, ENDOG, ENO3, ESRRA, ETNPPL, ETS2, EVX1, F13A1, F8, FABP5, FADS3, FBXW7, FCGBP, FCN3, FKBP5, G0S2, GFOD1, GGT5, GLUL, GP1BB, GPD1L, GPS2, GPX3, GRAMD1B,
GRK1, H1-0, H1-2, H2AZ1, H2BC10, H2BC5, HECA, HIRA, HMOX2, HNRNPAB, HNRNPF, HOPX, ICAM5, IDH2, IFITM2, IFITM3, IGFBP4, IL1R1, IRAK1, IRX5, ITPKB, JUNB, KCNJ18, KCNJ8, KIFC3,
KLHL41, KPNA2, LARP6, LDHA, LIMS2, LOC100505584, LOC254896, LOC653513, LOXL1, LPCAT4, LRIG1, LRP10, LSR, LTB4R2, LYSET, MAP3K6, MEOX1, MGP, MID1IP1, MIR22HG, MKNK2, MPG, MRPL34, MSC, MT1E,
MT1H, MT1HL1, MT1M, MT1X, MT2A, MTCH1, MVP, MYC, MYOT, NACC2, NAMPT, NEAT1, NGRN, NINJ1, NKX2-5, NPTX2, NR1D2, NT5DC2, NTHL1, NUDT4, ORMDL2, OSR2, P2RX5, P2RY2, PALLD,
PCBP1, PDCD5, PFN1, PINK1, PLA2G2A, PLIN2, PLP2, PLTP, PODXL, PON2, POPDC2, POR, PPA1, PPP1CC, PPP1R14B, PPP1R1A, PRDM8, PRDX6, PTDSS1, PTMS, PTP4A2, PTPRS, PTX3, PYGM, RAB15,
RAB5IF, RAB9A, RAMP1, RANBP6, RARRES1, RBM38, RNF10, RRAD, RTN4, S100A10, S100A11, S100A4, SAT1, SERPINA3, SERPINB1, SERPINE1, SH3BGRL3, SH3GL2, SH3GLB1, SIX5, SLC10A3, SLC1A4, SLC25A44, SLC38A2, SLC39A14,
SLC4A3, SLCO4A1, SMCO4, SOD2, SP3P, SREBF1, SRF, STARD7, STAT3, STEAP3, SUN2, SYNC, SYT5, TAGLN, TBKBP1, TEAD3, TEX2, TEX264, TFRC, TGFBR2, TGM2, THOP1, TIGAR, TIMP1, TIMP3,
TKT, TM4SF1, TMEM176A, TMEM70, TNFRSF11B, TNFSF14, TPM2, TPM4, TRIM16, TRIOBP, TSPYL5, TUBA3C, TUBA3D, UCN, VSIG4, YBX1P2, YWHAH, YWHAZ, ZMPSTE24, ZNF768

Study: GSE1869
